# ZNF638

Organism: Homo sapiens
Source: CM4AI KOLF21J CRISPRi Gene Perturbation Atlas, Harmonizome

Up-regulated genes (251):
STIL, GP1BB, GBA3, TERB2, NUGGC, C9orf50, MATCAP2, NUTM2B, CAPNS1, PLA1A, H3-7, CCR8, MYMK, TMEM215, LIN28B, CELA2A, EFCAB6, SOAT1, EPB41L1, PKP1, DCP1A, ZBP1, SPAM1, TAS2R13, MYOC,
PITX2, MSANTD5, GRIFIN, MOV10L1, ZNF154, PDE6A, DAW1, UTS2R, OLFM4, CELA3A, SLC36A3, CABCOCO1, RAB44, MTTP, SCAP, CFH, IL6, GDNF, TRIM73, PLPPR4, TRMU, OXGR1, NMNAT2, DNAH6, RLN1,
SERPINB8, PLEK, CATSPERT, VSIG8, FGD2, FKBP8, PDPN, TRADD, FAM221B, NAXE, COX8C, PLIN1, FGF12, RSPO1, FAM162B, H2AC21, SLC28A2, ARMH2, KLHL1, H4C12, PIK3IP1, CXCL11, DYNLT4, TRPM5, TCEA3,
SRGN, SP5, LCN15, ABCG5, NXPH4, TCIM, TRPV3, AIFM3, ABHD1, HPGDS, DTX1, SCGB1A1, TMPRSS4, MPND, CEACAM20, NANOS2, ACE2, CATSPERD, ELOVL6, USP25, C1orf105, MRGPRE, ANGPTL5, NUDT11, KRT80,
ERICH4, EXOC1L, ACOX1, STARD6, FNDC8, MEIOSIN, HPR, UBE2V2, DMRT1, FGF23, DOCK5, PEX12, VMAC, SLC4A1, LRRN4CL, ZNF597, DEFB105A, CSF1, CGREF1, SMIM45, FAM110B, H3C13, OR9Q1, TMEM132D, PHOX2A,
SP7, PSMD3, SOCS4, PCDHGB7, IBSP, MYO1G, WNT16, FCMR, KHDC3L, PABPC1L2B, C10orf67, THPO, BATF, PEDS1, SPATA25, MYOT, CYP4F12, FCN3, MTF1, KLHL6, TMIGD2, CCDC163, SCG2, ZNF808, OR51B5,
TASOR, CLCA4, FIBIN, GPR119, NAPSA, GMNC, MYBPC3, IL1RN, TERF2IP, SUCLA2, SLC5A3, EFCAB3, SH2D1B, CD59, ARPP21, TECTB, ZNF700, AGBL4, MC5R, CLEC4C, ADGRA1, ORM2, LYPD5, SSTR5, LONRF3,
FRRS1L, KCND3, MED20, MYOM3, TP53AIP1, OBSL1, CLDN22, GALR2, PGGHG, SELPLG, CXorf65, TIGD3, PGA3, P2RY6, SCN2A, UNC5B, NCALD, UGT1A8, NPFFR1, ACKR1, H2AC1, OXLD1, SLC6A7, ZRANB2, GPBP1,
GRIN1, NAA11, TP53, SEPTIN2, MYBPHL, TMEM40, IL12RB1, HSD11B1, SI, SLC45A2, CD300E, TAS2R46, OTULINL, ABRA, ABRAXAS1, MAP1LC3C, FOXI2, DENND11, ZNF441, FSHR, GATA1, TEX26, PSMB4, PTGDR2, TMEM191B,
TRPC5OS, PCYOX1, COX7B, CDC42SE1, NDST4, CACNA2D4, CNTF, CCNI2, FGFBP1, CYP26C1, HRCT1, HIPK4, S100A7, ABCC12, DGAT2L6, VSX1, TRIM33, ATP6V1B1, TMEM127, CACNA1S, GP1BA, MAPKAP1, PCDHA2, KLRF1, MANF,
GJC2
